Organism: Homo sapiens
Source: Enrichr library LINCS L1000 Chem Pert
Set type: genes differentially expressed after treatment with a drug or compound
Resource: https://clue.io/

Up-regulated or higher (79):
C5 ARHGDIB NRG1 TMCO1 FBLN2 FRMPD1 WSB1 AK2 CDC42EP1 BNIP3 ARHGAP33 CBFA2T2 ZXDB ECEL1 DNAH3 HEMK1 TM9SF3 ASB4 LDOC1 BIK ADCY9 CLN5 ZXDC EAPP IQSEC3
GBE1 CCDC81 CRAT PTK2B HOMER2 GABRR2 IGFBP3 GORASP2 XK PLEKHH3 HNRNPH2 TGFB3 ITIH3 ASXL2 BBS4 CAPZA2 RETREG2 TCF3 EIF5A CDK10 RNH1 NOP16 KANSL1L ANXA2P1 HDGFL3
LSR CTSE GOSR1 ATP6V0E1 EPHA3 TRIM13 CHRDL1 AOAH ARIH2 CALM1 NAXD CEP104 CTAG2 MOG EFR3B STX1A ZWINT B3GALT4 ATP9A CDK1 HBB TBC1D1 SMARCA4 IL16 LAGE3
PDE4DIP ELF5 ALPK1 ADH5

Down-regulated or lower (40):
NR3C1 INPP5D KLHL22 CCDC25 NRP1 SMNDC1 DPT HMOX2 COMMD4 IGFBP1 DPY19L2P2 ATP2A3 ACKR4 C6orf62 RASGRF1 FHL2 IGFBP2 PDIA6 ZSCAN12 AKAP1 IL27RA BIRC3 ADRA2A ASF1A ATAD2
DPP3 ARPC4 CTRB2 NR0B1 POLD4 ZNF232 CMC2 CXXC1 GRB10 ADCK2 RGS10 PRKAR1B NR0B2 AFF1 AGRN

Gene set: CPC006 HCT116 6H-np-001236-40.0
